KIAA0232
Homo sapiens, CM4AI KOLF21J CRISPRi Gene Perturbation Atlas, Harmonizome

Up-regulated genes (228):
AADAC, AADACL4, ABCA7, ACSM2B, ADAM18, ADAT3, ADGRG5, AGR2, AKAP14, ALDH8A1, ALG2, AMDHD1, ANKRD52, AOC1, APOC4, APOH, APOL4, ARG2, ARSF, ATP11A, BAHCC1, BATF, BEST3, C17orf78, C19orf44,
C1orf141, C2CD4A, C9orf152, CAPN14, CATSPERH, CCL24, CCL5, CD69, CEACAM21, CHI3L1, CHI3L2, CHMP3, CHRNA10, CHST5, CIMAP1B, CLEC14A, CNGB1, COL11A2, COPS8, CPSF2, CRYGN, CT55, CTNS, CXorf65, DBH,
DBX2, DCLK2, DCUN1D4, DDIT4L, DDN, DEFA5, DERA, DHRS9, DHRSX, DKK2, DKK4, DMRTC2, DNAJC5B, DOCK2, DSG3, DYM, DYTN, EFCAB12, ENDOU, ENTPD8, ERG28, FCAR, FCMR, FGF9, FNDC8,
FOXJ1, FRMPD1, GARIN1A, GAST, GCDH, GDF6, GJA10, GLUD2, GNA15, GNL3L, GOLGA6L25, GPR33, GPR84, GRAPL, GRIFIN, GSTA2, GSTP1, H2BC1, H2BC9, H3-3A, H4C14, HAVCR1, HLA-DQB2, HMGN4, HORMAD1,
HSPB9, HTR3A, IFITM10, IGFALS, IL1B, IL22RA2, IL37, INTS5, ISX, ITGAD, KATNBL1, KCNB1, KCNS1, KIF4B, KISS1, KRT13, LCN12, LGALS1, LIX1, LMX1A, LOC112694756, LOC124906010, MAGOHB, MALT1, MAP1LC3C,
MEIOSIN, MEOX2, MEP1A, METTL22, MMP9, MPL, MT1A, MTTP, MYF5, MYT1, NAA11, NBPF10, NIPAL4, NLK, NPAS4, NPIPB11, NPIPB7, NRN1, NRROS, NUCB2, NXPH4, OR12D2, OR6B3, OTP, OXSR1,
PADI1, PAX9, PCDHA11, PCDHGA2, PCDHGA7, PHACTR3, PKDREJ, PLA2G3, PLCH2, PLEK, POTEC, POU3F3, PRG4, PRND, PSMD2, RAB2B, RARS1, RASGRP3, RGPD3, RGS2, RIT1, RXRG, S100A7, SAA2, SCNN1G,
SEPTIN14, SERPINB6, SERTM2, SETDB2, SGK2, SHISA8, SIGLECL1, SIK2, SIRPG, SLC22A1, SLC22A16, SLC2A5, SLC36A2, SLC5A1, SLC6A2, SMIM45, SNRPF, SOWAHB, SPACA5, SPI1, SPINK6, SPMIP10, SPMIP7, SPOCD1, SSTR1,
TCN1, TEX101, TEX36, TF, TLR7, TMEM126A, TMEM132C, TMEM217, TMEM275, TNFRSF19, TRPC5OS, TRPV3, TSPAN32, UBQLNL, UPK3A, UPK3B, USP26, UXT, VNN2, WDR72, WNT11, WNT7B, WNT8B, XKRX, YIPF7,
ZMYND12, ZNF566, ZNF831
